Organism: Homo sapiens
Source: Enrichr library LINCS L1000 Chem Pert Consensus Sigs
Set type: genes differentially expressed after treatment with a drug or compound
Resource: https://maayanlab.cloud/sigcom-lincs/#/Download

Up-regulated or higher (245):
ACAT1, ACTA2, ADGRG6, ADI1, ADIRF, ADK, AEBP1, AKT3, ALDH5A1, ANXA1, ANXA3, ANXA6, AOPEP, ARG1, ARHGAP29, ATP5MC1, AUTS2, BCHE, BGN, BTG3, BZW1, C1QBP, CALML3, CAV1, CAV2,
CCN2, CD200, CD34, CD93, CDH2, CDK5R1, CEACAM8, CHPT1, CHSY1, CLDN8, CLEC5A, CLIC5, CNN1, CNN3, COL3A1, COL5A2, COTL1, CPT1A, CRCT1, CREB1, CRIP1, CSRP2, CST6, CTSZ, CYP4B1,
DAPK1, DDX39A, DDX3Y, DENND5A, DHRS2, DLD, DMD, DNAJB6, DOCK4, DPYSL3, DSG1, DSP, ECHDC3, EGF, EIF1AY, EIF3J, EIF3M, EIF5A, ELF5, EMP2, EMP3, FABP4, FABP5, FBXL12, FDX1,
FERMT1, FERMT2, FLG, FOLR1, FOXC1, FSCN1, FZD10, G0S2, GAB2, GAS2, GATM, GDPD3, GLI2, GRB14, GRPEL1, GZMB, HLA-DPA1, HLA-DPB1, HNRNPM, HOPX, HPGD, HSD11B2, HTRA1, ICAM1, ID1,
ID4, IFI27, IFNG, IFRD2, IL1B, IL1RAP, INHBA, INHBB, IQGAP2, IRF7, ISG15, ITGA5, IVL, KDM5D, KIF20A, KIT, KLF10, KRT1, KRT13, KRT14, KRT23, KRT5, KRT8, LPAR6, LRRFIP1,
LTBP2, LTF, LY6D, MAGEA1, MAGEA12, MAGEA3, MAGEA6, MALL, MATN2, MDFIC, MEX3C, MOB4, MPC1, MPDZ, MPZL2, MRPL15, MT1X, MTUS1, MX2, MYBPC1, MYO5C, NDUFAF4, NEBL, NFATC1, NOP16,
NR2F2, NREP, NRP1, P3H2, PAH, PALMD, PCOLCE2, PDE4B, PDLIM2, PEG3, PHF10, PHLDA2, PIEZO1, PIP, PKIA, PLBD1, PLK1, PLS3, PODXL, POGLUT2, POSTN, POU4F1, PPIP5K2, PPP1R14B, PPP1R3C,
PRAME, PRELP, PTGER2, PTGER4, PTX3, PXMP2, RASA4, RBM3, REEP5, RGCC, RGS10, RHCG, RIOX2, RNF7, RNH1, ROBO1, RPL36, RPL36AL, RPS4Y1, RPS5, RRS1, RSL1D1, RSRP1, S100A10, SATB2,
SCEL, SCML1, SCML2, SERPINA5, SERPINB2, SERPINF1, SET, SH3BP4, SH3TC1, SHCBP1, SNX7, SORBS3, SPINK5, SPRR1A, SPRR1B, SPRR2B, SQLE, SSBP1, STAR, STXBP2, SULF1, SUPT3H, TACSTD2, TAGLN, TBC1D2B,
TCP1, TENT5A, TGFBR3, TMPRSS3, TRA2B, TUFM, TYROBP, UQCRC2, USP7, VIM, VPS28, ZBED2, ZBTB10, ZNF185, ZNF211, ZNF331, ZNF551, ZNF586, ZNF589, ZW10

Down-regulated or lower (244):
PLCB3, CA11, ZFP36L1, BIK, VWA5A, GRB7, MMP10, GSDME, GNAS, RETREG2, HSPA8, CEMIP, CKS2, DEFA6, RERE, INPP5A, SEL1L3, IPO13, LAPTM5, ENO2, SQSTM1, SAV1, MAP3K7CL, RETREG1, PFKM,
PIK3IP1, STS, C2CD5, GALNT7, SPRED2, LRIG1, AKR1C1, JCHAIN, PTGDS, ADD3, NEU1, GDF15, CDC20, PPBP, IRS2, FBN2, PLXNB2, RNF187, GSN, GEM, DLG1, FAM3C, ADAMDEC1, TRIB2, EXT1,
SELENOP, RGL1, ZFP36L2, POU2AF1, LAT2, CTBP2, ABHD2, SPOCK1, EAF2, DEFA5, SIDT2, RTN1, SORT1, DNM3, PSMD3, GTF2IRD1, TAC1, PSAP, OLFM4, MSMB, DUOX2, SLC44A4, SCG5, SPINK4, CILP,
BMP2K, BASP1, EPHB2, JUND, PRKCD, SLC6A6, LAPTM4B, CAMK2N1, SERPINI1, RPS6KA1, HSPA6, HOMER3, PLAT, CLCN3, PRKAR2B, BLNK, NPY, KCND3, KCNJ2, CYP1B1, CD74, ZNF365, LDLRAP1, SLC1A3, IDS,
F3, FUCA1, BANK1, FOXF1, PLD3, CLDN4, CHN2, MAGED1, WFDC2, GRIA2, LPAR1, PF4, REG1B, ITGB3, CHP1, P4HA1, SST, MRPS2, PRR15L, CFB, IL13RA2, CA9, C3, RAB20, STMN2,
G6PD, SLAMF7, PLA2G7, TM9SF3, RGS4, ELL2, ZNF318, PCSK1, DNAJA3, IFNGR1, ABCA2, ABL1, PLIN2, IGLL1, APLP2, BCAS4, SLC2A1, TSC22D1, CXCL6, ZBTB38, TFEB, DEPP1, RAB13, CES1, PTK2,
FTH1, HOXB2, MDK, HLA-A, GUCY1B1, CNPPD1, TLR4, TBX3, FASN, ABCC3, ECM1, REG1A, SERPINA3, DUSP10, PLEK, HSPA1A, TMBIM1, ZFAND5, LGR5, PHF20, CDC25B, PDP1, MMD, PMM2, SAT1,
TNFSF10, KLHL24, S100A8, DNAJB2, CCL11, SAP30, SCG2, HSPH1, SMC1A, CDK19, NRGN, TNIK, PEA15, DDIT4, NDRG4, CPM, PIP5K1B, C1S, GALC, AIM2, AMPD3, MME, CHD8, GPNMB, GCLC,
CXCL1, ALDH1A1, KLHDC2, CHI3L1, OSMR, HLA-B, VPREB1, CHST15, RBP1, EVI2A, EFR3A, RNPEP, MS4A1, SALL1, BTK, SLC12A8, DGKD, IGFBP2, PAX5, STOM, KLF9, ORAI3, EIF2AK3, LIMA1, MAP7,
CPB1, CD44, DDIT3, TXNIP, WBP2, ITPR3, AKR1C2, CD22, SEC14L2, REG3A, VPREB3, IL13RA1, LGALS1, GABARAPL1, CHMP4A, NCDN, CLIC4, GTPBP2, OSBPL10

Set: I-212148
